# CPC004 HA1E 24H-triclosan-10.0

Organism: Homo sapiens
Source: Enrichr library LINCS L1000 Chem Pert
Set type: genes differentially expressed after treatment with a drug or compound
Resource: https://clue.io/

Up-regulated or higher (25):
APOE, CDH3, PTK2B, EDNRB, GYS1, PPP2R5D, ZNF79, CHRNA2, ZNF783, CD320, PPP2R5B, ZNHIT3, CA14, ASRGL1, ADH5, COMMD4, ZNHIT6, ZSCAN12, C2CD5, SLC14A2, THAP11, SNCA, CAPNS1, DTX3, NEUROG3

Down-regulated or lower (39):
GRM1, CD8B, GMNN, BEND5, ZNF83, NPM1, ATXN2L, ID4, GFRA2, ASIC2, P4HA2, OPLAH, ATF4, ITIH4, CALCRL, CLEC1B, ETF1, INKA2, CCL5, SPIDR, XBP1, ALDH9A1, ADGRL4, GGCX, ITGBL1,
ZNF821, ZNF862, ODR4, EHMT1, H2BC4, H2BC8, CCL8, NAXD, ALDOA, ADAM17, CD33, GYG2, ATP6V0A1, CCND2
